Organism: Homo sapiens
Source: Enrichr library Disease Perturbations from GEO
Set type: genes differentially expressed in disease samples or models against controls
Resource: http://www.ncbi.nlm.nih.gov/geo/

Up-regulated or higher (298):
SH3BP5 PSME2 ABRACL CXCL14 SDCBP AP1S2 IGHG2 CDH11 HSPH1 CTSV SMIM15 MSN MT-ATP6 ALDH9A1 H2AZ1 FOXQ1 HMGN2 HSP90AA1 MT-CO1 CCDC6 HNRNPA3 ERO1A CCDC3 SFN NARS1
ADD3 HLA-B NACA4P CTHRC1 PPIB NDUFS6 TRMT112 CSNK2B ACTG1 TCF4 ADGRG2 ADAR HSPA1B CDH1 NQO1 PRDX1 ODC1 FN1 GGCT SNRPG CD9 IRF2BPL LDHB ZNF285 AMY1A
RCC2 ANXA2P2 PLK2 GLRX FTH1 TUBA1B B4GALT5 EPRS1 C3 TMEM132C GALNT16 CYYR1 SLC38A1 HSPB1 CSRP2 DHRS2 ANXA1 ADM MOB1B S100A10 MIF MARCKSL1 LASP1 CCT7 CCNA1
HSPD1 HLA-DRA CD63 DSP PRC1 NAE1 PDIA6 SET LOC100272216 SUSD6 PSMA4 SPCS1 MAPRE1 HNRNPK HNRNPC PDCD6 P4HB TMSB10 GPI HOXC6 RPS16 IFI30 KRT8 NELL2 WLS
CTSB DPYSL2 ARL6IP1 LRP4 SFRP2 KPNB1 DDIT4L PSAP SEL1L3 YTHDF2 RAB10 RPL8 SLC34A2 YWHAZ SLC38A2 LDHA LPCAT1 FBXO46 MT-ND4 CDK2AP1 ENO1 PTP4A2 SDHAP1 RELL1 TFF3
ENOPH1 KPNA2 ALDH2 CSE1L IFITM2 MT-ND3 GTF3C6 ROBO1 CFHR1 YWHAG NUSAP1 DYNLL1 CFL1 SPINT2 ATP5MK ACTB ACTR3 SDC1 CHST15 CEP55 YBX1 IDH1 BRD9 SPCS2P4 TUBA1C
TUBB2B TRIP13 LAMC1 MTHFD2 NME1-NME2 SNRPD2 HLA-DPA1 ZIC2 IGKC CKS2 PLS1 ZNF423 HLA-DRB1 TWIST1 CXADR UBE2C SLC25A3 CD47 MEST LGALS3 HMGN1 HLA-DRB5 BCAP31 TXNRD1 RPL22L1
TUBB PAF1 CRABP2 F13A1 ARHGEF3 NET1 PSMD14 SMYD3 RPS3 URI1 TALDO1 VCAM1 SLPI ERH MELK IARS2 RBBP7 PLOD2 ALDOA PCLAF SOD1 ANXA2 H4C3 IGLC7 ZWINT
NDUFS5 CCND1 FBLN2 LAMP1 GAPDH UQCRH HEY1 LAP3 ITIH5 ATP5F1C ATP5F1A TSPAN8 COX6B1 EIF4H IFITM3 CCT3 RAB6A HLA-A PRR11 CRELD2 LOC728613 BNIP3 HSP90B1 NCOA7 GGH
MT-CO2 ECH1 ZNF217 CCNB1 PRDX6 DEK C12orf75 HSPA8 MRPL3 FAT1 SDHAP3 RPN2 SMS TRIM2 CYFIP1 PDIA3 SLC39A10 AKR1C3 VPS37C SLC25A5 EPCAM NUCLEOLIN LTF UQCRC1 SLC12A7
MT-ND2 FTL TOP2A RRM2 SNRPD3 HLA-C NDRG1 EMX2 IFI27 PTTG1 MAL TFRC IFITM1 IRX3 LIPG YWHAB SNRPB PPIA RAN DCAF6 NME1 MRFAP1 ENC1 SCP2 CEP72
PCOLCE GPX1 KRT18 FTH1P5 H2BC12 IL17RD HNRNPAB WDR45B PPP1CC HMGB2 DTX3L LOC100507625 ARPC3 GDI2 SMC4 BEX5 PABPC1 PSAT1 HSP90AB1 CPE H2AC6 PARK7 PGAM1

Down-regulated or lower (302):
ACSL5, ACTA2, ADA2, ADAMTS8, ALDH1A2, AMOTL2, AMT, ANAPC4, ANKRA2, ARGLU1, ARLN, ARMCX1, ARMCX6, ASRGL1, ATF3, ATP1B1, ATRAID, BCAT1, BDH2, BEX1, BEX2, BEX3, BTAF1, C11orf96, C12orf57,
C2CD5, CAV1, CCN1, CCN2, CD81, CDIPT, CFI, CIRBP, CLU, CNTN3, COL1A2, COL27A1, COL3A1, COL6A3, COX7A2, CPED1, CSRP1, CTSH, CTSK, CXCL12, D2HGDH, DCN, DDX17, DLX5, DLX6-AS1,
DUSP1, DUSP2, DUT, DYNC1I1, EEF1B2, EEF1G, EGR1, EHF, EIF3E, ELAPOR1, ELP3, ENOSF1, ENPP2, EPB41L4A-AS1, ERRFI1, F3, FAM156B, FAM169A, FAM8A1, FAU, FGF9, FMOD, FOS, FOSB, FYB2,
GABARAPL1, GABRP, GAS5, GASK1B, GJA1, GOLGA8A, GOLGA8H, GPRASP2, GPX3, H3-3B, HERPUD1, HMGN3, HNRNPA1, HNRNPH1, HOXB3, HOXD10, ID2, ID2B, ID3, ID4, IER3, IGFBP7, IL1R1, IRS1, ITM2B,
JTB, JUND, KHDC4, KIZ, KLF10, KLHDC2, LBH, LIMS3, LIMS3-LOC440895, LOC100505650, LOC100505776, LOC100505937, LRRC47, LUC7L3, LUM, MAFF, MALAT1, MAP3K1, MAT2A, MATN2, METTL3, MICA, MICU3, MIR23AHG, MITF,
MMP26, MMP7, MORF4L1, MORF4L2, MSANTD2, MSX1, MTCH1, MTLN, MXRA7, MYLK, NBPF15, NDN, NDNF, NDUFB8, NOP53, NR2F2, NR4A2, NSA2, NSUN5P2, NTN4, OSR2, P2RY14, PABPC4L, PAM, PAMR1,
PAN3, PAPSS1, PCDH18, PDGFD, PDGFRA, PEG3, PFDN5, PGGHG, PGR, PGRMC1, PI4KAP1, PKD1P1, PKDCC, PLAGL1, PLPP1, PNISR, PPA1, PRDX4, PRNP, PWWP3B, RASD1, RBM24, RBM6, RGL1, RHEX,
RPL10, RPL10A, RPL11, RPL12, RPL13, RPL13A, RPL13AP6, RPL15, RPL17, RPL19, RPL21, RPL22, RPL24, RPL26, RPL27, RPL27A, RPL29, RPL3, RPL30, RPL31, RPL32, RPL34, RPL35, RPL37A, RPL38,
RPL39, RPL41, RPL5, RPL7, RPL9, RPLP0, RPLP1, RPS11, RPS13, RPS14, RPS14P3, RPS15, RPS15A, RPS17, RPS18, RPS19, RPS20, RPS21, RPS23, RPS24, RPS25, RPS27, RPS27A, RPS29, RPS3A,
RPS4X, RPS5, RPS6, RPS7, RPS8, RPS9, RPSA, RSRP1, RXFP1, SAT1, SCGB1D2, SCGB2A1, SCGB3A1, SDR39U1, SEC62, SELENOP, SELENOW, SF3B1, SFRP4, SGK1, SGSM2, SHLD2, SIDT2, SIK1, SKP1,
SLC39A6, SLC47A1, SLTM, SMAD9, SMDT1, SNHG1, SOX17, SPARC, SPARCL1, SPIN4, SPSB3, SRP14, SRSF2, SRSF5, SRSF6, SRSF7, ST13, ST3GAL5, STX18, SUMO2, TAF1D, TCEAL4, TCEAL7, TCIM, TCIRG1,
TFPI2, THUMPD1, TMA7, TMEM101, TMEM200A, TMSB4X, TNFSF10, TOB1, TOMM7, TPD52L1, TPT1, TSC22D1, TSPAN13, TSPYL4, TUBA1A, TUSC1, TXNIP, UCA1, VPS51, WDR82, WIF1, WNT5A, XIST, ZFP36, ZFP36L2,
ZNF266, ZNF83

Gene list: endometrial cancer DOID-1380 human GSE17025 sample 840
Study: GSE17025
